Experiment: FOXL2 OE HUMAN GSE39890 CREEDSID GENE 2737 DOWN
Species: Homo sapiens
Database: ChEA3 benchmark signatures
Content: genes that go down after a single transcription factor is knocked out, knocked down or overexpressed (GEO study)

Genes (179):
PRR15 PAGE4 WNT8A LAMA5-AS1 ROR1-AS1 TBC1D8 OTUD6B-AS1 SCAMP1-AS1 SLC66A1LP TMEM191A SMC1B ZBED8 SPC24 AKAP6 NLE1 MNX1-AS1 HAGH H2AC8 PDE1B GPR63 PRORSD1P CYP7A1 ZC3H12D PDCD2L TMEM260
TMEM212 LINC01241 BAMBI POLRMTP1 TCEAL7 TNNI2 PRAM1 ISL2 DYRK4 ZNF695 IL36R A1BG-AS1 SH3BGR PSMB10 FAM27C ZBTB25 SFTA1P LCMT1 HOOK1 DPM3 FBXL2 CHRNA5 LINC00458 UNC5D TTI2
SPIN2A STEAP1 HOXA3 FIG4 EPHA5-AS1 GPR25 FAHD2CP ANG SPTSSB BORA MIF-AS1 OXLD1 MGAM SGCE STAC3 LCE1B PPY2P CHL1-AS2 PRR34-AS1 TRMT10C PRM2 VEGFC LINC00314 UGT2B17 C4orf54
FGFBP2 LRRD1 PAM16 CHRM3-AS2 PNOC STX18-AS1 PIWIL1 MCF2L2 LINC01116 LGALS2 DACT1 LINC00703 PAXBP1-AS1 CFD MNAT1 MROCKI CYP4F11 TMEM132C LHX1 SYT16 MANSC1 BOLA1 LINC00485 METTL18 LINC01257
PRR34 LINC01844 VPS9D1-AS1 WDR70 CDX4 MAGEB18 AFP CREB3L4 OAZ3 TEDDM1 MAGI2 GAPDHS IRAK4 USP10 UVRAG H4C7 PF4 DEFB121 HOXC9 SUN3 ZNF385D DYNLL2 PPP1R16A PCDHB5 RAI2
FJX1 REXO1L1P POC5 PLD5 MUCL1 HSH2D BHLHE23 SNHG15 ARHGEF19 PASD1 ANKS4B PRSS54 PTPRC CCDC178 IL19 ZNF470 IGHV5-78 ZNF23 INTU CMKLR2-AS PCAT18 KNOP1 TNNC1 ASTE1 WNT1
UBE2DNL ASZ1 ANKRD20A9P STAP2 EFHD2 LRRC70 ZNF202 PROX2 CYP4F8 RP1 RERGL NUAK1 SWSAP1 SEMG1 AASDH H2AP PLEKHA8P1 TAAR9 NXT1 MRPL17 CAHM TMEM102 DCDC2B LY6D SLC35E2A
CATSPERD C2CD4A L3HYPDH ANO5
